Organism: Homo sapiens
Source: Harmonizome dataset Tahoe Therapeutics Tahoe 100M Perturbation Atlas
Set type: drug perturbation
Association: gene-drug perturbation associations by differential expression of gene following drug perturbation
Measurement: gene expression by RNA-seq

Increased expression (100):
- AKAP12 (A-kinase anchoring protein 12)
- TM4SF1 (transmembrane 4 L six family member 1)
- PITPNC1 (phosphatidylinositol transfer protein cytoplasmic 1)
- PDE4D (phosphodiesterase 4D)
- PM20D1 (peptidase M20 domain containing 1)
- GRAMD1B (GRAM domain containing 1B)
- ROBO2 (roundabout guidance receptor 2)
- OSMR (oncostatin M receptor)
- TXNRD1 (thioredoxin reductase 1)
- CAMTA1 (calmodulin binding transcription activator 1)
- CALM2 (calmodulin 2)
- VMP1 (vacuole membrane protein 1)
- PHLDB2 (pleckstrin homology like domain family B member 2)
- HSPA8 (heat shock protein family A (Hsp70) member 8)
- CYP1B1 (cytochrome P450 family 1 subfamily B member 1)
- EXT1 (exostosin glycosyltransferase 1)
- LPP (LIM domain containing preferred translocation partner in lipoma)
- UBASH3B (ubiquitin associated and SH3 domain containing B)
- IQGAP1 (IQ motif containing GTPase activating protein 1)
- VCL (vinculin)
- SDC4 (syndecan 4)
- ITGA2 (integrin subunit alpha 2)
- DGKD (diacylglycerol kinase delta)
- ITGB1 (integrin subunit beta 1)
- NCEH1 (neutral cholesterol ester hydrolase 1)
- SIPA1L1 (signal induced proliferation associated 1 like 1)
- IGF1R (insulin like growth factor 1 receptor)
- ASPH (aspartate beta-hydroxylase)
- RRM2 (ribonucleotide reductase regulatory subunit M2)
- THSD4 (thrombospondin type 1 domain containing 4)
- DOCK5 (dedicator of cytokinesis 5)
- NPM1 (nucleophosmin 1)
- IMMP2L (inner mitochondrial membrane peptidase subunit 2)
- YBX3 (Y-box binding protein 3)
- SYNCRIP (synaptotagmin binding cytoplasmic RNA interacting protein)
- TPM4 (tropomyosin 4)
- ZBTB20 (zinc finger and BTB domain containing 20)
- SP3 (Sp3 transcription factor)
- LAMC2 (laminin subunit gamma 2)
- ETS1 (ETS proto-oncogene 1, transcription factor)
- TFPI (tissue factor pathway inhibitor)
- EHBP1 (EH domain binding protein 1)
- TTC28 (tetratricopeptide repeat domain 28)
- GNAI3 (G protein subunit alpha i3)
- RPL41 (ribosomal protein L41)
- RSL1D1 (ribosomal L1 domain containing 1)
- SUCO (SUN domain containing ossification factor)
- HDLBP (high density lipoprotein binding protein)
- NCOA7 (nuclear receptor coactivator 7)
- PPP3CA (protein phosphatase 3 catalytic subunit alpha)
- UBAP2L (ubiquitin associated protein 2 like)
- TMSB4X (thymosin beta 4 X-linked)
- ITPRID2 (ITPR interacting domain containing 2)
- ERRFI1 (ERBB receptor feedback inhibitor 1)
- MYH9 (myosin heavy chain 9)
- TM9SF3 (transmembrane 9 superfamily member 3)
- NAMPT (nicotinamide phosphoribosyltransferase)
- DLG1 (discs large MAGUK scaffold protein 1)
- WDR43 (WD repeat domain 43)
- CSGALNACT1 (chondroitin sulfate N-acetylgalactosaminyltransferase 1)
- SPIDR (scaffold protein involved in DNA repair)
- ACTR3 (actin related protein 3)
- RPS4Y1 (ribosomal protein S4 Y-linked 1)
- AHNAK (AHNAK nucleoprotein)
- APP (amyloid beta precursor protein)
- MYL12A (myosin light chain 12A)
- GLIS3 (GLIS family zinc finger 3)
- CAVIN1 (caveolae associated protein 1)
- ANGPTL4 (angiopoietin like 4)
- DDAH1 (dimethylarginine dimethylaminohydrolase 1)
- CFLAR (CASP8 and FADD like apoptosis regulator)
- NSMCE2 (NSE2 SUMO ligase component of SMC5/6 complex)
- AMN1 (antagonist of mitotic exit network 1 homolog)
- HIVEP2 (HIVEP zinc finger 2)
- PJA2 (praja ring finger ubiquitin ligase 2)
- NOL10 (nucleolar protein 10)
- GDI2 (GDP dissociation inhibitor 2)
- HNRNPH1 (heterogeneous nuclear ribonucleoprotein H1)
- MEMO1 (mediator of cell motility 1)
- HNRNPK (heterogeneous nuclear ribonucleoprotein K)
- KHDC4 (KH domain containing 4, pre-mRNA splicing factor)
- ARL5B (ARF like GTPase 5B)
- ARFGEF2 (ARF guanine nucleotide exchange factor 2)
- SERINC1 (serine incorporator 1)
- FAF1 (Fas associated factor 1)
- WDPCP (WD repeat containing planar cell polarity effector)
- WIPF2 (WAS/WASL interacting protein family member 2)
- SF3B2 (splicing factor 3b subunit 2)
- NFE2L2 (NFE2 like bZIP transcription factor 2)
- HIBCH (3-hydroxyisobutyryl-CoA hydrolase)
- RNF121 (ring finger protein 121)
- DDX5 (DEAD-box helicase 5)
- CALU (calumenin)
- IGF2BP3 (insulin like growth factor 2 mRNA binding protein 3)
- KYNU (kynureninase)
- CTNND1 (catenin delta 1)
- BZW1 (basic leucine zipper and W2 domains 1)
- BIRC2 (baculoviral IAP repeat containing 2)
- SUPT3H (SPT3 homolog, SAGA and STAGA complex component)
- MORF4L1 (mortality factor 4 like 1)

Decreased expression (100):
MT2A, GAPDH, FTL, FTH1, HSP90AA1, VIM, ERO1A, TMSB10, POTEF, EIF1, PABPC1, HSPA5, RPL19, RPLP1, RPL23, IGF2, HSP90B1, PKM, RPS8, PFN1, ARIH1, RPS12, FGB, MAP1LC3B, RPS6,
GPRC5A, IGFBP3, KDM5B, PCBP2, KTN1, FOSB, RPS19, RPS20, HMGA1, PDIA3, RPS25, AP2B1, RPL37A, P4HB, RBM25, PLOD2, CRIM1, RPL36, CITED2, RBM39, S100A6, HLA-A, ACTG1, NDRG1, YBX1,
BZW2, RPL31, UGCG, GNAS, PDIA6, SREK1, PPDPF, RSRC2, RPL28, ZNF207, RPL35A, CDK2AP2, ERBIN, RPS23, TPD52, FMNL2, ZFAND3, RPL37, EEF2, IL6, LOC112694756, KIF5B, RPL8, NFAT5, NQO1,
LDHA, FBXO11, PHLDA1, BNIP3L, POLR2A, HLA-B, RERE, ANXA1, FNBP1L, PARD3, HNRNPC, RPL11, HERPUD1, PTK2, RCC1, IFRD1, RPS29, RPLP0, BTBD7, SLC2A3, NRG1, RPS17, RUNX1, APLP2, RPLP2

Set: Indacaterol (maleate)_NCI-H2030
Indacaterol (maleate) perturbation in NCI-H2030 cell line (Tahoe Therapeutics)
